Set: hemicholinium-1601
Species: Homo sapiens
Database: Harmonizome dataset CMAP Signatures of Differentially Expressed Genes for Small Molecules
Set type: small molecule perturbation
Association: gene-small molecule associations by differential expression of gene following small molecule perturbation
Measurement: gene expression by microarray

Increased expression (99):
- VEZF1 (vascular endothelial zinc finger 1)
- CCL23 (C-C motif chemokine ligand 23)
- RAB8B (RAB8B, member RAS oncogene family)
- GPR21 (G protein-coupled receptor 21)
- GRK6 (G protein-coupled receptor kinase 6)
- EFEMP2 (EGF-like fibulin extracellular matrix protein 2)
- MOB3B (MOB kinase activator 3B)
- TAF1 (TATA-box binding protein associated factor 1)
- TUBA4B (tubulin alpha 4b)
- SEZ6L (seizure related 6 homolog like)
- CYP2A6 (cytochrome P450 family 2 subfamily A member 6)
- CEND1 (cell cycle exit and neuronal differentiation 1)
- EIF2AK1 (eukaryotic translation initiation factor 2 alpha kinase 1)
- TPI1 (triosephosphate isomerase 1)
- C2orf68 (chromosome 2 open reading frame 68)
- CBL (Cbl proto-oncogene)
- STARD5 (StAR related lipid transfer domain containing 5)
- GJD2 (gap junction protein delta 2)
- GDF9 (growth differentiation factor 9)
- SETD4 (SET domain containing 4)
- MED31 (mediator complex subunit 31)
- FBP1 (fructose-bisphosphatase 1)
- NXF2 (nuclear RNA export factor 2)
- PADI1 (peptidyl arginine deiminase 1)
- HUS1 (HUS1 checkpoint clamp component)
- RNF39 (ring finger protein 39)
- CALML3 (calmodulin like 3)
- SSX2IP (SSX family member 2 interacting protein)
- IRF2BP1 (interferon regulatory factor 2 binding protein 1)
- LMF2 (lipase maturation factor 2)
- DEDD (death effector domain containing)
- ARIH2 (ariadne RBR E3 ubiquitin protein ligase 2)
- AFG2B (AAA ATPase AFG2B)
- SPN (sialophorin)
- LRRC37A2 (leucine rich repeat containing 37 member A2)
- LINC00574 (long independently transcribed non-coding RNA 574)
- MYO1C (myosin IC)
- PPP1R3D (protein phosphatase 1 regulatory subunit 3D)
- PLD2 (phospholipase D2)
- MUC5AC (mucin 5AC, oligomeric mucus/gel-forming)
- MFNG (MFNG O-fucosylpeptide 3-beta-N-acetylglucosaminyltransferase)
- AKT3 (AKT serine/threonine kinase 3)
- CLASRP (CLK4 associating serine/arginine rich protein)
- EXOC7 (exocyst complex component 7)
- WDR82 (WD repeat domain 82)
- SPRY4 (sprouty RTK signaling antagonist 4)
- AGGF1 (angiogenic factor with G-patch and FHA domains 1)
- ZFHX2 (zinc finger homeobox 2)
- PEX10 (peroxisomal biogenesis factor 10)
- CDK12 (cyclin dependent kinase 12)
- BCAN (brevican)
- FASTK (Fas activated serine/threonine kinase)
- N4BP1 (NEDD4 binding protein 1)
- BICDL1 (BICD family like cargo adaptor 1)
- RRP1B (ribosomal RNA processing 1B)
- PDE1C (phosphodiesterase 1C)
- PPP1R2 (protein phosphatase 1 regulatory inhibitor subunit 2)
- VPS26C (VPS26 endosomal protein sorting factor C)
- TRIM8 (tripartite motif containing 8)
- HCFC1 (host cell factor C1)
- IFT25 (intraflagellar transport 25)
- PCSK1N (proprotein convertase subtilisin/kexin type 1 inhibitor)
- FOXN3 (forkhead box N3)
- CANT1 (calcium activated nucleotidase 1)
- BCL6 (BCL6 transcription repressor)
- SIGLEC7 (sialic acid binding Ig like lectin 7)
- CR1 (complement C3b/C4b receptor 1 (Knops blood group))
- XPNPEP2 (X-prolyl aminopeptidase 2)
- KIFAP3 (kinesin associated protein 3)
- NEDD9 (neural precursor cell expressed, developmentally down-regulated 9)
- CDCA3 (cell division cycle associated 3)
- CACNA2D3 (calcium voltage-gated channel auxiliary subunit alpha2delta 3)
- TRAPPC4 (trafficking protein particle complex subunit 4)
- CLIP1 (CAP-Gly domain containing linker protein 1)
- WT1-AS (WT1 antisense RNA)
- ASCC1 (activating signal cointegrator 1 complex subunit 1)
- TPM3 (tropomyosin 3)
- NBPF10 (NBPF member 10)
- ELF4 (E74 like ETS transcription factor 4)
- DIO2 (iodothyronine deiodinase 2)
- FHL1 (four and a half LIM domains 1)
- RECQL5 (RecQ like helicase 5)
- TMEM127 (transmembrane protein 127)
- RAD1 (RAD1 checkpoint DNA exonuclease)
- VSNL1 (visinin like 1)
- GSTM5 (glutathione S-transferase mu 5)
- CDS2 (CDP-diacylglycerol synthase 2)
- ACAN (aggrecan)
- ADAM22 (ADAM metallopeptidase domain 22)
- HAAO (3-hydroxyanthranilate 3,4-dioxygenase)
- CIZ1 (CDKN1A interacting zinc finger protein 1)
- LPP (LIM domain containing preferred translocation partner in lipoma)
- IL1RAPL2 (interleukin 1 receptor accessory protein like 2)
- SAFB2 (scaffold attachment factor B2)
- DHX38 (DEAH-box helicase 38)
- FCN2 (ficolin 2)
- PTGDS (prostaglandin D2 synthase)
- GNA11 (G protein subunit alpha 11)
- TFEC (transcription factor EC)

Decreased expression (98):
- ABHD14A (abhydrolase domain containing 14A)
- ACOT8 (acyl-CoA thioesterase 8)
- ACTMAP (actin maturation protease)
- ACTR8 (actin related protein 8)
- ADAP2 (ArfGAP with dual PH domains 2)
- ALPK1 (alpha kinase 1)
- AP1G2 (adaptor related protein complex 1 subunit gamma 2)
- ARFGAP1 (ARF GTPase activating protein 1)
- ARFGAP2 (ARF GTPase activating protein 2)
- ASH1L (ASH1 like histone lysine methyltransferase)
- ATG14 (autophagy related 14)
- ATXN2 (ataxin 2)
- BAHD1 (bromo adjacent homology domain containing 1)
- BANP (BTG3 associated nuclear protein)
- BARD1 (BRCA1 associated RING domain 1)
- BCL2L14 (BCL2 like 14)
- BMI1 (BMI1 proto-oncogene, polycomb ring finger)
- CA2 (carbonic anhydrase 2)
- CCDC86 (coiled-coil domain containing 86)
- CCL4 (C-C motif chemokine ligand 4)
- CD82 (CD82 molecule)
- CDKN1A (cyclin dependent kinase inhibitor 1A)
- CER1 (cerberus 1, DAN family BMP antagonist)
- CISH (cytokine inducible SH2 containing protein)
- CPNE1 (copine 1)
- CRYBB2P1 (crystallin beta B2 pseudogene 1)
- DECR2 (2,4-dienoyl-CoA reductase 2)
- DPM3 (dolichyl-phosphate mannosyltransferase subunit 3, regulatory)
- ERCC2 (ERCC excision repair 2, TFIIH core complex helicase subunit)
- FCHSD2 (FCH and double SH3 domains 2)
- FGR (FGR proto-oncogene, Src family tyrosine kinase)
- FHIP2B (FHF complex subunit HOOK interacting protein 2B)
- FMNL1 (formin like 1)
- GCLM (glutamate-cysteine ligase modifier subunit)
- GPATCH2 (G-patch domain containing 2)
- GRM6 (glutamate metabotropic receptor 6)
- GUSBP3 (GUSB pseudogene 3)
- H2AC25 (H2A clustered histone 25)
- HECTD4 (HECT domain E3 ubiquitin protein ligase 4)
- HP (haptoglobin)
- IL4R (interleukin 4 receptor)
- INSIG2 (insulin induced gene 2)
- IP6K2 (inositol hexakisphosphate kinase 2)
- JMJD4 (jumonji domain containing 4)
- KDM5C (lysine demethylase 5C)
- KIFC1 (kinesin family member C1)
- MACROD1 (mono-ADP ribosylhydrolase 1)
- MAML1 (mastermind like transcriptional coactivator 1)
- MAPKAPK5 (MAPK activated protein kinase 5)
- MBIP (MAP3K12 binding inhibitory protein 1)
- MID1IP1 (MID1 interacting protein 1)
- NUP93 (nucleoporin 93)
- OR1D2 (olfactory receptor family 1 subfamily D member 2)
- P2RY6 (pyrimidinergic receptor P2Y6)
- PARG (poly(ADP-ribose) glycohydrolase)
- PHLDA2 (pleckstrin homology like domain family A member 2)
- PIK3C2B (phosphatidylinositol-4-phosphate 3-kinase catalytic subunit type 2 beta)
- PMM2 (phosphomannomutase 2)
- POLE (DNA polymerase epsilon, catalytic subunit)
- POLR2I (RNA polymerase II subunit I)
- PRRG1 (proline rich and Gla domain 1)
- PSTPIP1 (proline-serine-threonine phosphatase interacting protein 1)
- PUDP (pseudouridine 5'-phosphatase)
- QPRT (quinolinate phosphoribosyltransferase)
- QRICH1 (glutamine rich 1)
- RAB11FIP1 (RAB11 family interacting protein 1)
- RAB4B (RAB4B, member RAS oncogene family)
- RFXANK (regulatory factor X associated ankyrin containing protein)
- RPS21 (ribosomal protein S21)
- S100A12 (S100 calcium binding protein A12)
- S100P (S100 calcium binding protein P)
- SARS2 (seryl-tRNA synthetase 2, mitochondrial)
- SEC61B (SEC61 translocon subunit beta)
- SETD1B (SET domain containing 1B, histone lysine methyltransferase)
- SH2D3C (SH2 domain containing 3C)
- SLC12A2 (solute carrier family 12 member 2)
- SLC29A2 (solute carrier family 29 member 2)
- SMARCAL1 (SNF2 related chromatin remodeling annealing helicase 1)
- SNX17 (sorting nexin 17)
- SPI1 (Spi-1 proto-oncogene)
- STN1 (STN1 subunit of CST complex)
- TAF4B (TATA-box binding protein associated factor 4b)
- TAOK1 (TAO kinase 1)
- TINF2 (TERF1 interacting nuclear factor 2)
- TM7SF2 (transmembrane 7 superfamily member 2)
- TMEM164 (transmembrane protein 164)
- TMEM184B (transmembrane protein 184B)
- TMEM243 (transmembrane protein 243)
- TP53BP2 (tumor protein p53 binding protein 2)
- TREM1 (triggering receptor expressed on myeloid cells 1)
- TSLIG2 (tRNA splicing ligase complex subunit 2)
- UGGT2 (UDP-glucose glycoprotein glucosyltransferase 2)
- URM1 (ubiquitin related modifier 1)
- VPS37B (VPS37B subunit of ESCRT-I)
- WFDC2 (WAP four-disulfide core domain 2)
- XPA (XPA, DNA damage recognition and repair factor)
- ZNF197 (zinc finger protein 197)
- ZSCAN5A (zinc finger and SCAN domain containing 5A)
